# LJP008 HT29 24H-dasatinib-0.12

Organism: Homo sapiens
Source: Enrichr library LINCS L1000 Chem Pert
Set type: genes differentially expressed after treatment with a drug or compound
Resource: https://clue.io/

Up-regulated or higher (74):
- S100P (S100 calcium binding protein P)
- HTATIP2 (HIV-1 Tat interactive protein 2)
- PCP4 (Purkinje cell protein 4)
- BEX1 (brain expressed X-linked 1)
- PNMA2 (PNMA family member 2)
- EPN2 (epsin 2)
- LCN2 (lipocalin 2)
- VAMP8 (vesicle associated membrane protein 8)
- NCAM1 (neural cell adhesion molecule 1)
- WFDC2 (WAP four-disulfide core domain 2)
- MVP (major vault protein)
- DLK1 (delta like non-canonical Notch ligand 1)
- CDH2 (cadherin 2)
- QPRT (quinolinate phosphoribosyltransferase)
- CP (ceruloplasmin)
- H1-0 (H1.0 linker histone)
- BPIFA1 (BPI fold containing family A member 1)
- TCTA (T cell leukemia translocation altered)
- LGMN (legumain)
- NUPR1 (nuclear protein 1, transcriptional regulator)
- QSOX1 (quiescin sulfhydryl oxidase 1)
- S100A11 (S100 calcium binding protein A11)
- CD24 (CD24 molecule)
- SFN (stratifin)
- PROM1 (prominin 1)
- ERBB3 (erb-b2 receptor tyrosine kinase 3)
- SYNM (synemin)
- TXNIP (thioredoxin interacting protein)
- CRISP3 (cysteine rich secretory protein 3)
- TBC1D4 (TBC1 domain family member 4)
- ELF5 (E74 like ETS transcription factor 5)
- MYH11 (myosin heavy chain 11)
- BMP4 (bone morphogenetic protein 4)
- VAT1 (vesicle amine transport 1)
- NAV2 (neuron navigator 2)
- GPD1L (glycerol-3-phosphate dehydrogenase 1 like)
- WDTC1 (WD and tetratricopeptide repeats 1)
- FOXO4 (forkhead box O4)
- RNASE1 (ribonuclease A family member 1, pancreatic)
- MAN1C1 (mannosidase alpha class 1C member 1)
- NFIB (nuclear factor I B)
- SYT17 (synaptotagmin 17)
- BASP1 (brain abundant membrane attached signal protein 1)
- OBSL1 (obscurin like cytoskeletal adaptor 1)
- AKT1 (AKT serine/threonine kinase 1)
- BIK (BCL2 interacting killer)
- MAOB (monoamine oxidase B)
- SELENBP1 (selenium binding protein 1)
- MFAP5 (microfibril associated protein 5)
- GDF15 (growth differentiation factor 15)
- PERP (p53 apoptosis effector related to PMP22)
- CITED2 (Cbp/p300 interacting transactivator with ED-rich tail 2)
- DES (desmin)
- MAF (MAF bZIP transcription factor)
- FBP1 (fructose-bisphosphatase 1)
- OAT (ornithine aminotransferase)
- LGR5 (leucine rich repeat containing G protein-coupled receptor 5)
- DUSP10 (dual specificity phosphatase 10)
- TIMP1 (TIMP metallopeptidase inhibitor 1)
- EFNB2 (ephrin B2)
- GNE (glucosamine (UDP-N-acetyl)-2-epimerase/N-acetylmannosamine kinase)
- AQP3 (aquaporin 3 (Gill blood group))
- GSN (gelsolin)
- OXTR (oxytocin receptor)
- KAZN (kazrin, periplakin interacting protein)
- QPCT (glutaminyl-peptide cyclotransferase)
- B4GALT5 (beta-1,4-galactosyltransferase 5)
- MXI1 (MAX interactor 1, dimerization protein)
- CLPX (caseinolytic mitochondrial matrix peptidase chaperone subunit X)
- TACSTD2 (tumor associated calcium signal transducer 2)
- VNN1 (vanin 1)
- DUSP1 (dual specificity phosphatase 1)
- ERBB2 (erb-b2 receptor tyrosine kinase 2)
- SYNE2 (spectrin repeat containing nuclear envelope protein 2)

Down-regulated or lower (47):
- MMP13 (matrix metallopeptidase 13)
- FKBP10 (FKBP prolyl isomerase 10)
- COL5A2 (collagen type V alpha 2 chain)
- RPS4Y1 (ribosomal protein S4 Y-linked 1)
- MMP14 (matrix metallopeptidase 14)
- LRRC17 (leucine rich repeat containing 17)
- COL6A1 (collagen type VI alpha 1 chain)
- SUB1 (SUB1 regulator of transcription)
- TSPAN4 (tetraspanin 4)
- WDR43 (WD repeat domain 43)
- TDO2 (tryptophan 2,3-dioxygenase)
- WT1 (WT1 transcription factor)
- FAP (fibroblast activation protein alpha)
- GUCY1B1 (guanylate cyclase 1 soluble subunit beta 1)
- GJA1 (gap junction protein alpha 1)
- METTL1 (methyltransferase 1, tRNA methylguanosine)
- PSMF1 (proteasome inhibitor subunit 1)
- BPHL (biphenyl hydrolase like)
- KRT17 (keratin 17)
- PDLIM1 (PDZ and LIM domain 1)
- SRM (spermidine synthase)
- LYRM4 (LYR motif containing 4)
- TGFB1 (transforming growth factor beta 1)
- CD36 (CD36 molecule (CD36 blood group))
- SCGB2A2 (secretoglobin family 2A member 2)
- MME (membrane metalloendopeptidase)
- OLFML2B (olfactomedin like 2B)
- LMO4 (LIM domain only 4)
- LRRC15 (leucine rich repeat containing 15)
- EMP1 (epithelial membrane protein 1)
- RNF144A (ring finger protein 144A)
- ST18 (ST18 C2H2C-type zinc finger transcription factor)
- ADM (adrenomedullin)
- SERPINI1 (serpin family I member 1)
- SRSF7 (serine and arginine rich splicing factor 7)
- SRPRB (SRP receptor subunit beta)
- AREG (amphiregulin)
- CYTL1 (cytokine like 1)
- ASPN (asporin)
- SFRP4 (secreted frizzled related protein 4)
- CDC42 (cell division cycle 42)
- LPAR1 (lysophosphatidic acid receptor 1)
- HBD (hemoglobin subunit delta)
- SCGB1D2 (secretoglobin family 1D member 2)
- FKBP11 (FKBP prolyl isomerase 11)
- SST (somatostatin)
- ENPP2 (ectonucleotide pyrophosphatase/phosphodiesterase 2)
